# CPC002 HCC515 6H-skatole-10.0

Organism: Homo sapiens
Source: Enrichr library LINCS L1000 Chem Pert
Set type: genes differentially expressed after treatment with a drug or compound
Resource: https://clue.io/

Up-regulated or higher (44):
- C6orf62 (chromosome 6 open reading frame 62)
- EP300 (EP300 lysine acetyltransferase)
- GPATCH8 (G-patch domain containing 8)
- CREBBP (CREB binding lysine acetyltransferase)
- CEP97 (centrosomal protein 97)
- ATXN10 (ataxin 10)
- AMDHD2 (amidohydrolase domain containing 2)
- PROS1 (protein S)
- DYNLL1 (dynein light chain LC8-type 1)
- CLN3 (CLN3 lysosomal/endosomal transmembrane protein, battenin)
- DLK2 (delta like non-canonical Notch ligand 2)
- AQP8 (aquaporin 8)
- GYG2 (glycogenin 2)
- DUSP4 (dual specificity phosphatase 4)
- ANKRD12 (ankyrin repeat domain 12)
- FBXL12 (F-box and leucine rich repeat protein 12)
- PRKAR1B (protein kinase cAMP-dependent type I regulatory subunit beta)
- CSTF2T (cleavage stimulation factor subunit 2 tau variant)
- ART1 (ADP-ribosyltransferase 1)
- ADCY2 (adenylate cyclase 2)
- BABAM2 (BRISC and BRCA1 A complex member 2)
- LOXL1 (lysyl oxidase like 1)
- NOL3 (nucleolar protein 3)
- CPS1 (carbamoyl-phosphate synthase 1)
- TMCO1 (transmembrane and coiled-coil domains 1)
- CD81 (CD81 molecule)
- CPS1-IT1 (CPS1 intronic transcript 1)
- RASGRF1 (Ras protein specific guanine nucleotide releasing factor 1)
- CLDN7 (claudin 7)
- FBXW12 (F-box and WD repeat domain containing 12)
- DNAJB5 (DnaJ heat shock protein family (Hsp40) member B5)
- SACM1L (SAC1 like phosphatidylinositide phosphatase)
- OPLAH (5-oxoprolinase, ATP-hydrolysing)
- CALD1 (caldesmon 1)
- DYNC1LI1 (dynein cytoplasmic 1 light intermediate chain 1)
- ARID1A (AT-rich interaction domain 1A)
- DNAJA2 (DnaJ heat shock protein family (Hsp40) member A2)
- PTK2B (protein tyrosine kinase 2 beta)
- GAP43 (growth associated protein 43)
- AICDA (activation induced cytidine deaminase)
- DHRS9 (dehydrogenase/reductase 9)
- PRKAR1A (protein kinase cAMP-dependent type I regulatory subunit alpha)
- HEG1 (heart development protein with EGF like domains 1)
- LYRM9 (LYR motif containing 9)

Down-regulated or lower (45):
EHMT1 CFAP68 NPEPL1 RREB1 COPS7B APOOL WNT7A ATN1 BLMH MAU2 KERA WASHC3 LAMB4 PIH1D1 LIMK2 PGAM1 NFKBIB BRD3OS ITGB1BP1 CRYGB DMAC2 TOX4 CUL4B KAZN LDLRAP1
IDUA TADA3 ZSCAN12 MARS1 VIPAS39 PTPRC KTN1 KCNK5 DECR2 ACAA2 HSPG2 PCNA PKLR REEP4 LMX1B RAD50 WSB2 BNIP3 RPA1 CCND2
